# BRD-K25737009_-666_PL21_6.0_h_40.0_um

Organism: Homo sapiens
Source: Harmonizome dataset LINCS L1000 CMAP Signatures of Differentially Expressed Genes for Small Molecules
Set type: small molecule perturbation
Association: gene-small molecule associations by differential expression of gene following small molecule perturbation
Measurement: gene expression by L1000 assay

Increased expression (111):
1060P11.3, A2M, AKR1C3, AMDHD2, ARHGEF3, ARPP19, ASNS, ATF3, ATF4, BCL6, BHLHE41, BTG3, CA2, CBS, CD52, CD55, CEP15, CHI3L1, CHIC2, CLDN3, CLEC2B, CPE, CXADR, CYTIP, DDIT3,
DDIT4, DEPP1, DOCK4, DUSP1, EGLN3, FGFR2, FTH1, G0S2, GAB2, GABRP, GRB7, H1-2, H2AC6, H2BC12L, H2BC5, HCAR3, HERPUD1, HLA-DQA1, HOXB6, HOXB7, HPGD, IFIT1, IFRD1, IGFBP5, IGHD,
IGHM, IGKV1-5, IGKV4-1, IGL, IGLJ3, IGLV2-23, IL1R2, ISG20, JCHAIN, JUN, KLF6, KLHL24, MAN1A1, MAP1LC3B, MEST, MRPL40, MT1E, MT1F, MT1G, MT1H, MT1HL1, MT1X, MT2A, NCF2, NFIL3,
NPTX2, NTRK2, NUPR1, OLFM4, PAPSS2, PCK2, PLEKHA5, PLIN2, POLD4, PON3, PRAME, PSMF1, PTBP2, PTPRO, QPCT, RGCC, RHOB, SARS1, SCGB1D2, SCGB2A2, SDF2L1, SEC14L1, SEMA3C, SERPINA1, SHTN1,
SLC38A1, SLC7A11, SNAP29, SPR, SQSTM1, TBC1D15, TRIB3, TSC22D3, TSPAN7, TWIST1, UBE2B

Decreased expression (91):
ABCC4, ACLY, AKAP8, ALDH18A1, BCL2, BST2, CALM1, CCL2, CCNF, CD9, CDC25A, CDH2, CENPF, CHD7, CPD, CXCL1, DDX3Y, DKK1, DUSP7, EBP, EFNB2, EIF4A1, FAM111A, FASTKD5, GALNT2,
GALNT7, GAS1, GPD1L, HMGB3, HMGCS1, HSPA8, ICMT, IFRD2, IGFBP7, INSIG1, IPO5, JPT2, KANK1, KANK2, KAZN, KCTD12, KDM5D, KIF20A, LAMC1, LDHB, LDLR, LGMN, LMNB2, LPL, LRP8,
MAT2A, MCAM, METRN, MYB, MYC, MYCBP, MYCBP2, MYO6, NAT1, NEFH, NOLC1, NOTCH2, NOTCH2NLA, NPY, NT5DC2, PARP1, PIH1D1, PLAC8, PNP, POLE3, PRDX1, PXDN, RPA1, RRP1B, S100A2,
SACS, SLC39A6, SLC4A4, SQLE, SYNE3, TARP, TMEM97, TOP2A, TRAM2, TRIM14, TSEN2, UBE2C, UBE3C, URI1, VDAC1, YWHAB
